BRD-K50330857
Homo sapiens, Harmonizome dataset LINCS L1000 CMAP Chemical Perturbation Consensus Signatures

Set type: small molecule perturbation
Association: gene-small molecule associations by differential expression of gene following small molecule perturbation
Measurement: gene expression by L1000 assay

Increased expression (45):
- RNF4 (ring finger protein 4)
- LHX6 (LIM homeobox 6)
- SLC35B1 (solute carrier family 35 member B1)
- RAB11FIP2 (RAB11 family interacting protein 2)
- LRRC59 (leucine rich repeat containing 59)
- ARHGEF15 (Rho guanine nucleotide exchange factor 15)
- RIN3 (Ras and Rab interactor 3)
- CITED1 (Cbp/p300 interacting transactivator with ED-rich tail 1)
- METTL13 (methyltransferase 13, eEF1A N-terminus and K55)
- NHEJ1 (non-homologous end joining factor 1)
- RPGRIP1 (RPGR interacting protein 1)
- SNX11 (sorting nexin 11)
- MAN2B2 (mannosidase alpha class 2B member 2)
- TNFRSF25 (TNF receptor superfamily member 25)
- GFI1 (growth factor independent 1 transcriptional repressor)
- DLX6 (distal-less homeobox 6)
- BMX (BMX non-receptor tyrosine kinase)
- MSRB1 (methionine sulfoxide reductase B1)
- DUSP3 (dual specificity phosphatase 3)
- UBE2Z (ubiquitin conjugating enzyme E2 Z)
- KCNJ14 (potassium inwardly rectifying channel subfamily J member 14)
- PMM2 (phosphomannomutase 2)
- CPAP (centrosome assembly and centriole elongation protein)
- PTDSS1 (phosphatidylserine synthase 1)
- IL19 (interleukin 19)
- NSDHL (NAD(P) dependent 3-beta-hydroxysteroid dehydrogenase NSDHL)
- PELO (pelota mRNA surveillance and ribosome rescue factor)
- TNIP1 (TNFAIP3 interacting protein 1)
- KIF20B (kinesin family member 20B)
- IMMT (inner membrane mitochondrial protein)
- ART4 (ADP-ribosyltransferase 4 (inactive) (Dombrock blood group))
- ATP6AP1 (ATPase H+ transporting accessory protein 1)
- FAR2 (fatty acyl-CoA reductase 2)
- PAK1 (p21 (RAC1) activated kinase 1)
- SLC5A6 (solute carrier family 5 member 6)
- PDE3B (phosphodiesterase 3B)
- DAXX (death domain associated protein)
- HIGD2A (HIG1 hypoxia inducible domain family member 2A)
- NFE2L1 (NFE2 like bZIP transcription factor 1)
- PLK1 (polo like kinase 1)
- ATP5MC1 (ATP synthase membrane subunit c locus 1)
- HNF4G (hepatocyte nuclear factor 4 gamma)
- TPH1 (tryptophan hydroxylase 1)
- EOLA1 (endothelium and lymphocyte associated ASCH domain 1)
- SLC28A3 (solute carrier family 28 member 3)

Decreased expression (32):
MAPKAPK3, ATMIN, PTK2, CHMP4A, CDC20, GNAI1, SERPINB9, NFATC3, PIN4, COL4A4, BTBD3, ABCC9, NR1H4, HSD17B14, GPD1L, NR5A1, GP6, BTK, NFAT5, CAMK1, ZNF271P, VAMP2, SIM1, NBL1, PPFIBP1,
H1-0, RBM41, FMO3, SLC18A2, STAT5B, CCNA2, TP53I11
